Organism: Homo sapiens
Source: Harmonizome dataset CMAP Signatures of Differentially Expressed Genes for Small Molecules
Set type: small molecule perturbation
Association: gene-small molecule associations by differential expression of gene following small molecule perturbation
Measurement: gene expression by microarray

Increased expression (99):
- AHI1 (Abelson helper integration site 1)
- ALPK1 (alpha kinase 1)
- ARHGAP32 (Rho GTPase activating protein 32)
- ARHGAP33 (Rho GTPase activating protein 33)
- BAHCC1 (BAH domain and coiled-coil containing 1)
- BMP2K (BMP2 inducible kinase)
- C8orf44 (chromosome 8 putative open reading frame 44)
- CD82 (CD82 molecule)
- CHRNB2 (cholinergic receptor nicotinic beta 2 subunit)
- CUL4A (cullin 4A)
- CYLD (CYLD lysine 63 deubiquitinase)
- CYP2D6 (cytochrome P450 family 2 subfamily D member 6 (gene/pseudogene))
- DIP2C (DIP2 acetate--CoA ligase C (putative))
- DLX2 (distal-less homeobox 2)
- DMBT1 (deleted in malignant brain tumors 1)
- DUSP2 (dual specificity phosphatase 2)
- DVL2 (dishevelled segment polarity protein 2)
- EGR4 (early growth response 4)
- EHD1 (EH domain containing 1)
- ELF2 (E74 like ETS transcription factor 2)
- EP300 (EP300 lysine acetyltransferase)
- EPOR (erythropoietin receptor)
- FLCN (folliculin)
- FLII (FLII actin remodeling protein)
- GFOD2 (Gfo/Idh/MocA-like oxidoreductase domain containing 2)
- GLTP (glycolipid transfer protein)
- GOLGA2 (golgin A2)
- HOOK2 (hook microtubule tethering protein 2)
- HRH3 (histamine receptor H3)
- IDH3G (isocitrate dehydrogenase (NAD(+)) 3 non-catalytic subunit gamma)
- IGF1R (insulin like growth factor 1 receptor)
- IGHMBP2 (immunoglobulin mu DNA binding protein 2)
- IL18 (interleukin 18)
- IP6K1 (inositol hexakisphosphate kinase 1)
- KLF9 (KLF transcription factor 9)
- KRT86 (keratin 86)
- LHB (luteinizing hormone subunit beta)
- LILRB3 (leukocyte immunoglobulin like receptor B3)
- MAP4 (microtubule associated protein 4)
- MCOLN1 (mucolipin TRP cation channel 1)
- MDC1 (mediator of DNA damage checkpoint 1)
- MED13L (mediator complex subunit 13L)
- MINDY1 (MINDY lysine 48 deubiquitinase 1)
- MLLT10 (MLLT10 histone lysine methyltransferase DOT1L cofactor)
- MRPL19 (mitochondrial ribosomal protein L19)
- MUC2 (mucin 2, oligomeric mucus/gel-forming)
- MXD4 (MAX dimerization protein 4)
- MYL10 (myosin light chain 10)
- N4BP1 (NEDD4 binding protein 1)
- NCAPH2 (non-SMC condensin II complex subunit H2)
- NFATC1 (nuclear factor of activated T cells 1)
- NRIP1 (nuclear receptor interacting protein 1)
- OR2S2 (olfactory receptor family 2 subfamily S member 2)
- PAK4 (p21 (RAC1) activated kinase 4)
- PARG (poly(ADP-ribose) glycohydrolase)
- PCBP2 (poly(rC) binding protein 2)
- PCM1 (pericentriolar material 1)
- PDE3B (phosphodiesterase 3B)
- PGRMC2 (progesterone receptor membrane component 2)
- PIDD1 (p53-induced death domain protein 1)
- PIN1 (peptidylprolyl cis/trans isomerase, NIMA-interacting 1)
- PNOC (prepronociceptin)
- PRDM2 (PR/SET domain 2)
- PRRC2C (proline rich coiled-coil 2C)
- PTMA (prothymosin alpha)
- RAB2A (RAB2A, member RAS oncogene family)
- RABEPK (Rab9 effector protein with kelch motifs)
- RASSF4 (Ras association domain family member 4)
- RBM25 (RNA binding motif protein 25)
- RGS1 (regulator of G protein signaling 1)
- RPL13P5 (ribosomal protein L13 pseudogene 5)
- RRP1B (ribosomal RNA processing 1B)
- SFXN3 (sideroflexin 3)
- SHARPIN (SHANK associated RH domain interactor)
- SIGLEC7 (sialic acid binding Ig like lectin 7)
- SIN3B (SIN3 transcription regulator family member B)
- SLC16A7 (solute carrier family 16 member 7)
- SLC25A44 (solute carrier family 25 member 44)
- SLC39A1 (solute carrier family 39 member 1)
- SLC5A5 (solute carrier family 5 member 5)
- SMYD5 (SMYD family member 5)
- SPIDR (scaffold protein involved in DNA repair)
- STAC (SH3 and cysteine rich domain)
- STAG2 (STAG2 cohesin complex component)
- STRN4 (striatin 4)
- STX5 (syntaxin 5)
- TMED9 (transmembrane p24 trafficking protein 9)
- TMEM161A (transmembrane protein 161A)
- TNFRSF13B (TNF receptor superfamily member 13B)
- TRAF4 (TNF receptor associated factor 4)
- TRAK2 (trafficking kinesin protein 2)
- TRANK1 (tetratricopeptide repeat and ankyrin repeat containing 1)
- TTLL4 (tubulin tyrosine ligase like 4)
- USF2 (upstream transcription factor 2, c-fos interacting)
- VIPR2 (vasoactive intestinal peptide receptor 2)
- WIZ (WIZ zinc finger)
- ZNF574 (zinc finger protein 574)
- ZNF671 (zinc finger protein 671)
- ZNF688 (zinc finger protein 688)

Decreased expression (100):
A1CF, ADORA3, ADTRP, ATAT1, AXIN1, B3GNT2, BAK1, BCL7B, C1orf54, CCP110, CD1A, CD302, CD38, CERK, CFAP74, CLPB, CPNE1, CPOX, CTDP1, CWC25, CWF19L1, DDX31, DDX54, DPP3, DSN1,
ENTPD6, EXOSC9, GATAD2A, GMCL1, GMEB1, GNL3, HK1, IDH1, IFNA17, IL2RG, KCNMB4, KLRG1, KRI1, LBR, LEMD3, MAGEF1, MBTD1, MNS1, MPDU1, MRFAP1L1, MTHFS, NCAPG2, NEDD4, NINJ2, NRGN,
NSMF, NUBP1, NUDT6, OCEL1, OR2C1, OSGEPL1, PARP16, PEF1, PELI2, PHLDA3, POMT1, POTEKP, PPP2R5E, PPT2, PRPF39, PRR3, QTRT2, RIC8A, RNF146, RNPEPL1, SEMA4A, SLC25A40, SLC38A10, SLC38A12, SOD3,
SPG11, SPON2, SRBD1, SSNA1, SUN2, TAF1A, TBL1XR1, TEX30, TGFBRAP1, TGIF1, THAP7, TMEM186, TMEM242, TRAF6, TRAPPC12, TRIM45, TSSC4, UBE2NL, UNC93B1, USP20, VPS35L, WDR5B, ZNF35, ZNF606, ZNF652

Set: ranitidine-1404
